Organism: Homo sapiens
Source: Harmonizome dataset Carcinogenome Chemical Perturbation Carcinogenicity Signatures
Set type: small molecule perturbation
Association: gene-small molecule perturbation associations by differential expression of gene following small molecule perturbation
Measurement: gene expression by L1000 assay

Increased expression (10):
ACAA1 WASF3 SNAP25 CXCR4 CLNS1A INTS3 CDCA4 BZW2 NARS2 BACE2

Decreased expression (12):
ANXA2 YME1L1 ADH5 S100A8 CHMP4B SCYL3 SUPV3L1 GDF15 BASP1 FAIM ITGAE WAC

Gene list: CRCGN016_MCF10A.WT.HP_24H:N06
glycidol 11.26 um perturbation at 24 h in MCF10A.WT.HP (Carcinogenome)
